Gene list: BRD-A18419789_Etoposide_MCF7_24.0_h_10.0_um
Species: Homo sapiens
Database: Harmonizome dataset LINCS L1000 CMAP Signatures of Differentially Expressed Genes for Small Molecules
Set type: small molecule perturbation
Association: gene-small molecule associations by differential expression of gene following small molecule perturbation
Measurement: gene expression by L1000 assay

Increased expression (36):
1060P11.3, ABAT, ALB, APOD, BTG2, CCND2, CD200, CD9, CPA3, CRABP1, CXCL11, CXCL9, DDIT4, DKK3, DSP, DUSP6, ERBB2, FGG, GPNMB, H2BC21, IGHM, IGKV4-1, IGL, IGLJ3, JCHAIN,
LDOC1, PCP4, PEG3, PLEKHM1, RAB15, SCPEP1, SCUBE2, SERPINA1, SNAI2, SULF1, TF

Decreased expression (88):
CENPA SPDL1 TK1 PBK HERC5 MKI67 PARP2 FOXM1 CENPU TOP2A CKS2 DBF4 AK1 HMGB2 MAD2L1 PRC1 BCLAF1 NDC80 PAICS CDK1 MELK KIF18A DLGAP5 NCAPG2 GTSE1
KPNA2 SLC1A3 CEP55 SPAG5 STMN1 PI3 ASPM NCAPH FABP5 PTTG1 CCNA2 TACC3 PHGDH SMC2 PROM1 SKP2 SMC4 PSAT1 TPX2 ECT2 KIF23 CENPF KIF11 CENPN ANP32B
HMMR CDKN3 EIF1AY CDCA3 FBXO5 NEIL3 CCNB2 KIF14 PLK4 NDC1 NMU LMO4 NCAPG ASF1B CDCA8 DDX3Y TTK AURKA DCK BUB1 KIF15 DEPDC1 DDX39A NPR3 SPC25
UBE2C EZH2 RACGAP1 UAP1 CDC25B NSD2 KIF4A HJURP BIRC5 PLK1 YARS1 KIF2C TRIP13
